Silenced gene: RNF220
Species: Homo sapiens
Database: CM4AI KOLF21J CRISPRi Gene Perturbation Atlas, Harmonizome

Up-regulated genes (275):
CSF1R, VPS4B, CFAP119, PLGLB1, GIPR, RANBP3L, GARIN1A, STARD6, CD28, TMPRSS4, RNF19B, TMEM175, IZUMO4, F2RL2, TM4SF1, NYX, ST8SIA4, SPATS1, CSNK2A3, MAP3K5, SLC22A13, CDSN, PPT1, IQCE, CFAP74,
GPR62, ROPN1B, ETV2, LEP, SPMAP1, ELOVL3, SPINK4, MBLAC1, PKLR, OSCAR, TMPRSS11A, CD79A, ZIC4, TMEM238L, EML4, DRD3, CD22, GOLGA8T, VSTM1, CLEC20A, BLNK, PDCD1, TAS2R19, PDE7B, SMIM17,
ABCG4, MCMBP, COL6A5, PRSS55, DPP9, CLEC6A, TRIP6, CRB1, FANCF, MAGEB4, ZBED6, CREB3L3, MAGEA4, PF4V1, ARHGDIG, CA4, LINGO3, TMEM52B, FAM228A, CXCR2, LIMS2, RNF222, GXYLT2, TCEA3, LIPC,
SOX18, ELOA2, PPP1R3A, HORMAD1, GLT1D1, C16orf54, EXOC3L1, CD5, ECM1, DOK7, PSMF1, GALNT9, MYO3A, TJP1, FIBIN, DOCK2, OR10A2, SPRY1, MRC1, C11orf96, PALM2AKAP2, RBM19, KLF12, HNF1B, ZPLD1,
FIMP1, MAGEB17, MYH2, TRAF4, BEAN1, GPX6, AGO4, CATSPER4, RTN4R, CORO7, TTC36, ALKAL1, NOBOX, RNF183, NKIRAS2, HAO2, TCHP, CARMIL1, FNDC1, TWIST1, CUX2, UBQLNL, CEACAM6, TRIM10, GABRR1,
IP6K3, GBP3, APBB1, AWAT1, ACSF3, SKOR1, LST1, FMC1, C5AR2, MUC22, C20orf144, APLN, TFAP2A, GPRC5A, FAM181B, SLC2A13, TNFSF4, COCH, FAM209B, TIGD3, OTUD3, RTL5, ATP13A4, NLRC3, ZNF491,
KRTAP13-4, ANKRD55, VWC2L, CTF1, KLK7, EDARADD, PCDHB10, CCDC152, GRM7, GABRA4, PTGER4, PRSS3, NPNT, LRFN5, GLB1L2, RAB27B, MYL7, GJB3, GOLGA6A, UGT2A1, IL5, MT3, ZNF589, NDP, FOXC2,
KISS1, DTD1, CRIP1, LRRC61, FCRL5, IL4I1, MYH1, SGCG, MUCL1, ETV7, HTT, CD93, BTBD16, SERPINA12, RTP3, KRT23, C3orf80, PAGE2, GYS2, SPATA31G1, SIX1, CDH3, PPP1R27, CXorf58, SCRT2,
SAMD15, LCN1, PNMA5, B3GALT2, TRIM73, AKAP14, GARIN4, DYNAP, BNC1, LRRC10B, CPZ, EGFL6, KRT15, MLC1, CCDC177, ARL6IP4, LDHC, ALPG, FOXS1, GRAPL, RIN1, SYT5, PHYHIPL, BRINP3, ANXA1,
KRT7, OR52N4, PLET1, TTLL9, ZNF837, ZNF76, MZB1, FAM13A, INTS15, ESR1, PATE1, WEE2, PRMT5, C1orf53, HS3ST6, CAPN11, ZCCHC3, JPH1, NOTCH4, SLC6A13, SPATA25, C22orf31, CAPNS2, CD160, LRR1,
ACBD6, CIROP, ANKRD7, H3-5, CLCA4, CLEC18A, PATL2, RPA4, LAMP3, MYPN, ARHGDIB, C1orf105, DNAJC12, OPRK1, PMP2, RIMBP2, LASP1NB, KLK11, CACNG2, TFEC, TUBB1, RBM27, FGF8, RCAN1, LBHD1
